Organism: Homo sapiens
Source: Enrichr library LINCS L1000 Chem Pert Consensus Sigs
Set type: genes differentially expressed after treatment with a drug or compound
Resource: https://maayanlab.cloud/sigcom-lincs/#/Download

Up-regulated or higher (242):
DRAM1, P2RX4, ALDH1A3, SLC26A2, STXBP3, BLNK, P4HTM, PAK1IP1, CFB, SCGB2A1, UGGT2, TRIM38, TTLL1, ADAMTS1, FOXC1, XCL1, TNFSF4, KIF5C, ANXA4, LPAR1, PAMR1, PXDC1, SIRT3, KDELR3, COL5A1,
NAT1, COL2A1, DSP, P3H2, SLC35E3, CHIT1, ZSCAN18, MDK, SC5D, POSTN, FADS3, COL9A3, LPP, PFKL, ACAN, GATA3, GLRB, COLEC12, ITGA5, FZD7, HLA-F, STK39, FBN2, ECI2, NT5E,
HOXB2, PARVA, COA3, RGL1, MYOF, MME, PLA2G7, SAT1, BIK, GATA6, NPAS3, HMGCL, LGALS2, GZMA, S100A10, PKD2, TSPAN1, SPART, TMC5, IFT57, PTN, RDH11, SLC15A2, BASP1, PLBD1,
UPK1B, CGRRF1, CD9, CYBRD1, RESF1, SYBU, PBLD, WFDC2, TRAPPC11, CACNA1D, EMX2, PCCA, RASSF2, P3H4, IGFBP2, NDP, CCL2, SLC16A4, PLAAT4, LEF1, MFAP2, S100A6, APOBEC3G, CRYL1, GSDME,
NPY, MMP9, DKK1, PRKAB1, MAOB, LGALS3, RAI14, MTCL1, SERPINE2, CYP1B1, NOTCH2, SOAT1, LYRM4, ERBB2, BTG2, DPEP1, SERPINA5, COL4A5, STAT3, SLC4A4, BPHL, BCL2A1, ASB13, NYNRIN, KIAA0753,
SFXN3, CRIM1, TST, SLC22A4, FBP1, TGFBR3, CD52, ESF1, CDC42EP3, RAMP1, MEIS1, ATP13A3, ZNF83, NCAPD3, SCRG1, TRIB3, PIK3CA, SLC3A1, LDHB, MMP19, USP6NL, ZSCAN16, CCL5, TMPRSS2, BST2,
MYO6, STC2, CPB1, SLC27A2, ABCC4, WWTR1, IL17RB, VAMP8, HNMT, YME1L1, GPC3, PDGFC, TIMM17B, MSMB, PSMB8, MLF1, NUPR1, ADO, SLC25A36, RHOC, ELF4, IDO1, ANPEP, TLR4, BBOF1,
SERPINI1, MVP, ACSF2, CYP27B1, TACSTD2, PGM3, LTBP1, BICC1, KCTD12, MAMLD1, NME5, CAMK1, HOXA11, RPL35A, HOXA10, NAV3, OPTN, RAB13, CAPG, SLC7A1, TPM2, DUSP2, SULT1C2, SDC4, ELOVL5,
AKR7A2, ACLY, SERPINB2, FXYD2, ALDH1A2, LRRC17, HLA-B, RBKS, PHYH, GOLIM4, SH3GLB2, PCOLCE, KIF5B, EZR, DDIT4, VNN1, GULP1, SLC44A4, SERPINB6, HOPX, CHN2, NOTCH2NLA, LAMC2, FBXL2, RASGRP1,
PKIG, SEL1L3, ZEB1, DNMBP, MOSPD1, OVGP1, MSMO1, DRC9, FUCA1, SERPINH1, IGFBP6, GCLC, DVL3, PLCB1, SPINK2, EGR2, AKR1C3

Down-regulated or lower (248):
GABRE, FCGR2A, CHGB, ST18, DUOX2, CPB2, SUPV3L1, CD302, FCGR2B, SRM, COX7B, CA2, DHRS2, MRPS28, PSCA, EIF5, PPIF, VDAC3, CD40, CCL21, SLC6A14, PCLO, PKIA, OPHN1, RGS5,
TSPAN13, KLK11, PROM1, NAIP, MAGEA6, CSF3R, CYCS, ITGA4, SST, TMEM176B, PLXNC1, IFI44, TGFBI, PTDSS1, DDX3X, ITGA6, HHEX, AKR1B10, SERPINB5, RAP1GAP2, NSG1, RBPMS, CORO1C, SLPI, ADAM10,
G3BP1, PIAS1, NCAM1, CCN1, ARHGEF40, TSC22D2, CRABP1, OLFM4, IFI44L, CEACAM7, NEBL, HNRNPK, CYP4F3, MTDH, MCCC2, SKAP2, CCDC47, GPRC5A, GPI, PPP2R2A, JMJD6, MBD2, NFATC3, HSD17B2, SMC1A,
CTSC, ELMO1, TRIM29, CD200, GREM1, TCEAL2, CPS1, PCP4, ST6GAL1, CAMTA1, CEACAM1, CLCA2, ATP5PD, ACKR3, OLFML2A, SNAI2, PON3, NUDT15, HOMER1, ISOC1, TXNL1, FCGBP, HSPH1, GPM6B, RARRES2,
LMO3, SRD5A1, UPP1, CTSE, POU2AF1, FABP4, PTTG1, BUB1, TBCA, MTUS1, PGBD5, CRK, KLK10, JCHAIN, TRIM14, ITM2C, ADA2, RTN1, TYROBP, BSCL2, ELAVL4, PRPF8, ALDH3A1, GABRB3, HSPA6,
GALNT3, NRCAM, MAGEA1, ADRM1, HGF, CYBA, BCHE, PAFAH1B1, PLCB4, PARP2, RRAGD, NR2F6, TAF9B, S100A8, MARCKS, BHLHE41, PON2, LY6E, CD36, SCD5, STC1, NAP1L2, SLC6A15, POU4F1, CCNB1,
L1CAM, ADH1B, SSX1, UBQLN2, ZNF706, RNF128, PLK2, IL13RA2, PLVAP, NETO2, PRIM1, PTGER2, HMMR, CFD, RNF167, S100P, FCER1A, ID1, MKNK2, HEY1, TSPAN7, ITM2A, NUP85, RNF130, FUT9,
NKX2-1, RAB2A, KRT7, MARCKSL1, INHBB, TF, HSPA1A, SERPING1, CXCL12, MAGEA12, PBK, LMAN1, GINS2, EPHX1, RAD21, ZFAND5, CLDN5, APP, MAN1A1, KPNA2, TRPA1, GOLGA8H, MSN, ESRP1, TNFRSF17,
IMPDH1, MAGEA3, GNAS, PLK1, UAP1, PHACTR4, SLC5A6, CXADR, GGH, INSM1, ME2, RRM2, CAV1, FGF13, CALML5, UQCRB, PPP2CB, SHB, TCP1, TERF1, CD44, TCN1, NUP93, TENT5A, EDNRB,
PAN2, ESYT1, PUF60, HSD17B6, PRKACB, UBE2S, SRSF5, TBPL1, RTN3, RFC5, TAGLN, FABP7, NHERF1, DUT, NDUFB4, TPD52, C1QB, TKT, POLR3G, CNOT7, DEPTOR, CASP10, LPAR6

Gene list: Deptropine
